ZNF460
Homo sapiens, CM4AI KOLF21J CRISPRi Gene Perturbation Atlas, Harmonizome

Up-regulated genes (268):
BTBD2, GPX6, PRR29, COX7A2L, NUDT18, ANKRD33, FTSJ3, CKM, SLC38A8, CELA2A, RPL15, SSTR3, FBXO47, XKR3, TMEM235, FCN3, ICAM4, DRC7, HNRNPA0, ARMC7, TRADD, NTN5, EVI2A, SPINK6, GUCA1C,
RAPGEF3, TLR5, FMOD, PTMA, CCDC80, LRRN4CL, RPL3L, KYAT1, RSPO3, KRT23, RHOG, ARHGAP23, CDH1, TCF21, ZNF649, SLC47A2, CLDN3, ADGB, CXCR2, SRD5A2, SLC39A5, MT1M, SPINK9, BSPH1, SBK3,
FAM124B, IL16, CALR3, MYH15, FAM216B, CYLC1, MGST3, MS4A15, ICAM2, RHOB, JDP2, AGBL4, HORMAD1, DCXR, REN, HSPB9, SFTA2, TIPE2, SLC6A12, BEND2, SNAI2, ARL13A, MYZAP, TRIM60, MCRIP1,
GMFG, C17orf107, ABHD3, RFC3, OR10A6, CD59, TNFRSF18, SLC4A10, CPLX4, GNG13, F5, SNRNP40, HTD2, NEK9, TBX5, OR2L2, ABCC11, KDM2A, PRRT1B, TNNT2, TRAPPC4, BCL2A1, MKRN3, LTA, SKI,
NDUFB11, PLA2G2C, SMPD1, LHB, IL2RA, ALKBH7, CFAP97D2, RBP4, MAPK11, PRUNE1, PCDHA2, APOD, SEPTIN12, XAB2, GATA3, LY6G6F, SFT2D3, LRRC24, LY6L, POC1B-DUSP6, NRROS, TEX48, SPINT2, RIGI, TNPO2,
CLEC19A, CDRT15L2, SLC12A3, MRPS16, KLHL35, NUGGC, RPS7, ALX1, C2CD4A, ASB11, INO80C, C14orf132, MUC17, MTMR2, ATP5PD, TERF1, SLC36A1, PKP1, TMEM151A, SAA1, GID8, GGT5, ZNF441, COX6C, CXCL2,
TMEM238L, DND1, UPK1B, NXPH3, MT3, EFCAB3, CYSLTR2, RGS11, CPB2, HPR, ROBO4, PCNA, CELA3B, GCNT3, BMP3, GAL3ST2, OR10AG1, NUDT8, ILF2, HES7, CH25H, MSANTD5, TMEM52B, METTL5, DEFB135,
TRPC5OS, CIMAP1B, WFDC9, SSTR4, CYP4X1, BRD7, ANKRD65, TAS2R9, ASB12, OVGP1, LRRC32, PRM2, LBR, NEUROD1, ZNF593OS, PLA2G6, FBL, HBA2, HSPA14, SHE, SPMAP1, FBXO2, MORN4, LOC124903233, DNMT3B,
CIB3, CAPS, TAS2R13, CSGALNACT1, GHRH, BAHCC1, NKAPL, PRCD, CCNB1IP1, LKAAEAR1, COX4I1, IFITM2, ANXA1, AURKAIP1, B3GAT2, COX8C, CMPK1, PTGS2, NWD2, PRF1, NFAM1, FGF21, GOLGA6A, CD300A, H2BC3,
FCMR, KRT77, PNMA8B, ZFP3, KCNK15, TUBA1B, GATA2, ACADL, CHRDL2, DUS2, HTRA4, OR2A42, RNF208, OR2A2, APOL3, DIDO1, PRPF38B, GALNT6, PROP1, CFAP107, CHURC1, TRNT1, GPRC5A, SAMD11, TMEM236,
TBPL2, LRTM2, BRMS1, PTH1R, KISS1, ERAP2, GCOM1, SLC25A2, ITGB2, GIMAP4, FRYL, SHISA3, SFTPB, DIPK2A, UBE2I, FIMP1, SEC61A1, FSCN2
